Organism: Homo sapiens
Source: Harmonizome dataset LINCS L1000 CMAP CRISPR Knockout Consensus Signatures
Set type: gene perturbation
Association: gene-gene associations by differential expression of gene A following perturbation of gene B
Measurement: gene expression by L1000 assay

Increased expression (249):
FIS1 S100A4 HSPB8 ALDH1A1 CFB GPX3 AKR1C2 CXCL9 AKR1C1 GNG11 TFPI2 FABP4 AKR1C3 CAV1 HSPA1A GPNMB RARRES2 CCL19 ADIPOQ CXCL11 ADIRF CXCL10 TGFBI CHAC1 C3
LGALS3BP MMP1 NXN MET ADGRG2 DES CXCL13 HSPB1 CD40 FBLN1 ODC1 TBC1D9 ARHGAP29 G0S2 ADH1B UCP2 AMOTL2 PEG10 REG1A DPT CAV2 RGS5 ID1 CHRDL1 MECOM
STUB1 TGM2 PLIN1 AKAP8 PLXNB2 AOC3 COL14A1 ASNS NNMT AKR1B1 PDGFRL RAI2 ACSL1 LSM5 CASP10 TPSAB1 MSLN PFKM L1CAM PTK2 PROCR ACKR1 NBEA CEBPA MFAP4
LAMA5 MIR22HG NIT1 SKIC2 MEOX1 IGF1 CYP4B1 FHL1 GSTP1 ITIH5 CCL2 NEFH FAM13A LAMB1 LYPD1 TNFRSF25 PPARG XIC IL18 JCHAIN CPB1 LCN2 AKAP8L CIDEC INPP5A
CCL20 GEM SEMA3C GPRC5A ZNF423 SUN1 HSPG2 ZBED2 SLC7A8 WT1 STC1 BMP2 TAX1BP3 CPE IDO1 PLA2G2A VWF CTSL CLU SOCS1 CARD10 PLVAP GABRE LAMC1 SEMA3F
DDX3X SMAD7 ASS1 RNF6 ADAMTS1 PRKCI CYTH1 ELF4 SMPDL3A GNA11 RIN2 AOPEP SPINK1 AKR1B10 KANK2 AHNAK2 ARNT2 INPP4B AHR TGFB3 SNCG CFD LGALS13 BST2 ANXA4
RBPMS IRS1 AZGP1 DEGS1 RND3 PTGER3 NSDHL VEGFA DGKD MB CD38 RTN1 SMTN HMGN3 AIM2 PTGS2 RAP1GAP2 PPP1R1A MITF CILP NUPR1 SVIL REEP1 NPR1 TM4SF1
SLC38A1 ZFPM2 CDR2L PTPRM CD320 LTBP4 CLGN MLLT11 G6PD SPON2 TSPAN15 GRK5 HIC2 CLEC3B NUDT15 ADGRL4 C1QA CLDN5 SULT1A1 TPM1 PTP4A3 ATG101 C1S PBK ITGA7
FILIP1L PCGF2 ESYT1 PAFAH1B1 TRIB3 OSBPL10 GRWD1 KIAA0930 TNS1 OSR2 KDR FOLR1 SLCO3A1 AKR7A2 INA FCGR2B MFAP5 NMU SSX1 WTAP HMOX1 NVL ADGRF5 IL6 RNPEP
EIF3B GIMAP6 PLAAT3 GPRC5C FGFR1 TSPAN13 RBCK1 TBC1D8 KDM6A PDE10A CAVIN1 TBC1D16 CHN1 ATF3 POU2AF1 MEST CCL8 PGF GCNT3 ACACB KCNK3 FAM114A1 GAREM1 PYCARD

Decreased expression (250):
PITX3, FABP7, S100A7, DIRAS3, SATB2, GUCY2C, HS2ST1, RAB25, BBOX1, CLDN10, TYRP1, GABRP, AK4, PEG3, PADI2, PMP2, MYBPC1, CD59, NEBL, KRT5, CLDN8, NDRG2, SCRG1, RUBCNL, EIF1AY,
DLK1, GATM, AQP4, EFHD1, GPM6B, CSRP3, GLUL, ASCL1, HOPX, SLC15A2, FGFR3, POSTN, HAL, ANXA6, IL17RB, GPM6A, TRPS1, TREM1, AZIN1, FGF1, RCAN1, DMD, MMP12, ELF5, SLC4A4,
TSPAN5, COPS7A, GCA, SCAMP1, ENO1, DRC9, IGFBP5, CAPRIN1, PPBP, NTRK2, CEACAM1, PTPRZ1, CSPG5, DSP, PDE4B, BCL2A1, SIRT3, NPR3, ARHGAP32, CHPT1, SPRR3, CA2, TACSTD2, LY6D, PDIA3,
NUDT21, SPRR1B, AQP3, PCSK1N, DDX11, PAH, ENPP4, PJA2, SERPINE2, AOC1, PRKCQ, DLST, LAMP5, LEFTY1, TPBG, KLHDC8A, ALCAM, FOXC1, PLGRKT, LMNB1, ARPP19, PAPSS1, PCDH9, F3, OXTR,
BAALC, PTPRN2, PHLDA1, GLDC, PLP1, GREB1, MUC5B, SLC2A3, SERPINA3, NCAN, ADORA2B, AK5, ETNPPL, RBM34, FKBP10, KDM5D, SLC47A1, COL9A3, PLSCR4, SOX9, ADO, KRT23, IVNS1ABP, MAOB, QKI,
SERPINB5, KIF5C, TMEM45A, FAR2, PDHX, SPARC, S100B, IPO7, CDH3, PHACTR1, MSX1, WASHC4, KRT6A, SGPP1, XPO7, SPINK5, P2RX4, DNAJC7, SLC27A2, DNAJC6, HOMER1, PLEKHB1, FCGBP, TMEM176A, HSP90AA1,
SH3YL1, ADM, SMARCA2, ALDH5A1, GRAMD2B, GDI2, DDX3Y, LRRN3, BHLHE41, RASSF2, NFAT5, FAM162A, KRT19, VPS35, CAPN6, ERGIC2, CAST, ENC1, MAPT, LTBP1, COL11A1, COMMD9, TMED9, RFNG, CCKBR,
STAT5B, SPIN1, ARHGEF9, AKT3, DKK1, PLPBP, TUBB2A, GFAP, MME, SLC2A10, HEY1, RBBP4, CNR1, METRN, EYA2, LYPD3, KRT6B, SCGB2A2, SLC35A5, EIF3M, GRAMD1C, CRELD2, SH3BGR, PTPRO, B4GALT4,
DIO2, HSPD1, SELENOP, ACYP2, AKIRIN1, TNFSF4, IMPA2, PLEKHJ1, GPR37, PSIP1, KCNN4, MFAP3L, SNAPC3, VSNL1, ADK, HSPA2, GPHN, GNAQ, AHCYL1, CLTB, RAD23B, KRT1, MARCKSL1, ADPRM, PIPOX,
PI3, NAP1L3, BMP7, SERPINB4, KIFAP3, PLA2G5, RPRD1A, ECI2, UBXN7, NPHS2, MAPRE2, SLC5A6, CYP4A11, SET, ZMAT3, SRPX2, CYP27A1, VIM, SIPA1L1, PEX12, SLC17A1, MYL1, ACTA2, MT3, HS3ST1

Set: CALY
calcyon neuron-specific vesicular protein. The protein encoded by this gene is a type II single transmembrane protein. It is required for maximal stimulated calcium release after stimulation of purinergic or muscarinic but not beta-adrenergic receptors. The encoded protein interacts with D1 dopamine receptor and may interact with other DA receptor subtypes and/or GPCRs. [provided by RefSeq, Jul 2008] (NCBI Entrez Gene Database, 50632)
Link: https://ncbi.nlm.nih.gov/gene/50632
